Organism: Homo sapiens
Source: Harmonizome dataset Tahoe Therapeutics Tahoe 100M Perturbation Atlas
Set type: drug perturbation
Association: gene-drug perturbation associations by differential expression of gene following drug perturbation
Measurement: gene expression by RNA-seq

Increased expression (100):
MT2A FTH1 EZR TMSB4X CAPRIN2 PLEKHA4 GPRC5A TXNRD1 KMT2E EEF2 PTPN12 SRRM2 HOOK2 YBX3 HSPA9 RTN4 EMP1 ITPR3 RUNX1 MT1X JUN ANGPTL4 CALR RAI1 SERPINA3
PLEC YWHAZ WSB1 FMNL2 BCAR3 TMEM41B BIRC3 SPAG9 WWTR1 DSCAM FOSL1 SLC20A1 CSNK1A1 CCNL1 ITGB1 MYH9 CEP250 SDC4 GPAT3 PLAU AREG HNRNPA2B1 DENND5A PPFIA4 NFKBIA
RBM25 TPR SYAP1 ERBIN DNTTIP1 NUCKS1 NPAS2 KLF6 DARS1 SFPQ OGA OGT POLR2A FLNB ANKRD36 ERC1 BAZ1B DDX39B DDIT4 SMC4 TPM3 EIF3A HIVEP3 BRD4 PDE4D
THRAP3 RTTN ADM MYH10 AMPD3 DNAJC5 SETD5 SPTAN1 PRRC2C APLP2 RNF213 SEC24A DIAPH1 YWHAQ COL6A3 HSP90AA1 SUPT5H ACTG1 DDX17 CEP192 PHF21A SUPT6H PPP1R15A PTMA NCAPD2

Decreased expression (100):
- GAPDH (glyceraldehyde-3-phosphate dehydrogenase)
- NFAT5 (nuclear factor of activated T cells 5)
- TP63 (tumor protein p63)
- CD44 (CD44 molecule (IN blood group))
- VIM (vimentin)
- EHBP1 (EH domain binding protein 1)
- DLG1 (discs large MAGUK scaffold protein 1)
- IL1RAPL1 (interleukin 1 receptor accessory protein like 1)
- IMMP2L (inner mitochondrial membrane peptidase subunit 2)
- CADM2 (cell adhesion molecule 2)
- SEMA3C (semaphorin 3C)
- GBE1 (1,4-alpha-glucan branching enzyme 1)
- SCD (stearoyl-CoA desaturase)
- SRGAP1 (SLIT-ROBO Rho GTPase activating protein 1)
- SEMA3A (semaphorin 3A)
- EPHA4 (EPH receptor A4)
- ZDHHC14 (zDHHC palmitoyltransferase 14)
- EFNA5 (ephrin A5)
- TNS3 (tensin 3)
- HSPA5 (heat shock protein family A (Hsp70) member 5)
- CSMD3 (CUB and Sushi multiple domains 3)
- RPS8 (ribosomal protein S8)
- EGFR (epidermal growth factor receptor)
- CFAP299 (cilia and flagella associated protein 299)
- DST (dystonin)
- PARP14 (poly(ADP-ribose) polymerase family member 14)
- AEBP2 (AE binding protein 2)
- RPS24 (ribosomal protein S24)
- CANX (calnexin)
- TPT1 (tumor protein, translationally-controlled 1)
- RPS6 (ribosomal protein S6)
- FTL (ferritin light chain)
- RPL31 (ribosomal protein L31)
- NEK10 (NIMA related kinase 10)
- SOD2 (superoxide dismutase 2)
- ZC3HAV1 (zinc finger CCCH-type containing, antiviral 1)
- TSC22D1 (TSC22 domain family member 1)
- RPL35A (ribosomal protein L35a)
- LDHA (lactate dehydrogenase A)
- SDK1 (sidekick cell adhesion molecule 1)
- IFIH1 (interferon induced with helicase C domain 1)
- IFIT3 (interferon induced protein with tetratricopeptide repeats 3)
- IFIT2 (interferon induced protein with tetratricopeptide repeats 2)
- PLSCR1 (phospholipid scramblase 1)
- MYOF (myoferlin)
- RIGI (RNA sensor RIG-I)
- RPS27A (ribosomal protein S27a)
- STK17A (serine/threonine kinase 17a)
- INTS6 (integrator complex subunit 6)
- RPS25 (ribosomal protein S25)
- AGAP1 (ArfGAP with GTPase domain, ankyrin repeat and PH domain 1)
- RPLP0 (ribosomal protein lateral stalk subunit P0)
- TMEM123 (transmembrane protein 123)
- KCNMA1 (potassium calcium-activated channel subfamily M alpha 1)
- RPL27A (ribosomal protein L27a)
- TANC2 (tetratricopeptide repeat, ankyrin repeat and coiled-coil containing 2)
- GNB1 (G protein subunit beta 1)
- RPL34 (ribosomal protein L34)
- RPL26 (ribosomal protein L26)
- HERC4 (HECT and RLD domain containing E3 ubiquitin protein ligase 4)
- DOCK11 (dedicator of cytokinesis 11)
- RACK1 (receptor for activated C kinase 1)
- MAP4 (microtubule associated protein 4)
- RPS13 (ribosomal protein S13)
- TAS2R14 (taste 2 receptor member 14)
- HMGA1 (high mobility group AT-hook 1)
- RPS23 (ribosomal protein S23)
- HDAC9 (histone deacetylase 9)
- RPL37 (ribosomal protein L37)
- LPP (LIM domain containing preferred translocation partner in lipoma)
- FNDC3B (fibronectin type III domain containing 3B)
- VCL (vinculin)
- STXBP5 (syntaxin binding protein 5)
- SPDYA (speedy/RINGO cell cycle regulator family member A)
- DENND1A (DENN domain containing 1A)
- TFPI (tissue factor pathway inhibitor)
- CLIP2 (CAP-Gly domain containing linker protein 2)
- SP100 (SP100 nuclear body protein)
- BABAM2 (BRISC and BRCA1 A complex member 2)
- LRRC49 (leucine rich repeat containing 49)
- RPS20 (ribosomal protein S20)
- MBD5 (methyl-CpG binding domain protein 5)
- PSD3 (pleckstrin and Sec7 domain containing 3)
- SLC39A10 (solute carrier family 39 member 10)
- ANKHD1 (ankyrin repeat and KH domain containing 1)
- HSP90B1 (heat shock protein 90 beta family member 1)
- VDAC1 (voltage dependent anion channel 1)
- RASSF8 (Ras association domain family member 8)
- PATJ (PATJ crumbs cell polarity complex component)
- EPB41 (erythrocyte membrane protein band 4.1)
- OSMR (oncostatin M receptor)
- RPL9 (ribosomal protein L9)
- INPP4B (inositol polyphosphate-4-phosphatase type II B)
- PHLDA1 (pleckstrin homology like domain family A member 1)
- SLCO1B3-SLCO1B7 (SLCO1B3-SLCO1B7 readthrough)
- HLA-E (major histocompatibility complex, class I, E)
- RPS28 (ribosomal protein S28)
- DNER (delta/notch like EGF repeat containing)
- KDM4B (lysine demethylase 4B)
- RPLP1 (ribosomal protein lateral stalk subunit P1)

Gene set: Cepharanthine_MIA PaCa-2
Cepharanthine perturbation in MIA PaCa-2 cell line (Tahoe Therapeutics)
